Organism: Mus musculus
Source: Enrichr library SysMyo Muscle Gene Sets
Set type: genes differentially expressed in disease samples or models against controls
Resource: http://sys-myo.rhcloud.com/

Down-regulated or lower (156):
Ablim3, Acacb, Acss1, Adra1b, Afap1l1, Ak1, Ak4, Alas1, Alas2, Aplnr, Apoe, Arhgap35, Arrdc2, Arrdc3, Atp1a1, Atp1a2, B4galt1, Bag3, Bcam, Bpgm, Ca14, Calr, Casq1, Cdr2, Cebpb,
Cebpd, Ckm, Cluh, Col15a1, Col4a1, Col4a2, Col6a3, Ctdnep1, Cyfip2, Cyp1a1, Dbp, Dcakd, Ddb1, Ddc, Ddit4, Depp1, Dlst, Dusp1, Dync1h1, Dysf, Ecsit, Eef1a2, Egln3, Egr1, Emc10,
Emilin2, Epn1, Fam117b, Fam174b, Fasn, Fastk, Fblim1, Fkbp10, Flot2, Fndc5, Fos, Frmd4a, Gga1, GM15440, Gmpr, Gpc1, Hhatl, Hspa1b, Hspg2, Hsph1, Ier2, Inpp5a, Ipo13, Itga7, Jdp2,
Jph2, Kcna5, Larp4b, Lgr6, Lynx1, Map1lc3a, Map7d1, Mapkapk2, Mat2a, Mcf2l, Mfn2, Mgat4b, Mylk4, Myo18a, Mypn, Ncoa5, Ndrg2, Ndrg4, Nectin2, Nenf, Noct, Nr1d1, Nr4a1, Nt5dc2, Obscn,
Opa3, Paqr9, Parm1, Pdk2, Pdk4, Per1, Pfkl, Phlda1, Phrf1, Picalm, Pim3, Plod1, Plxnb2, Podxl2, Popdc2, Ppif, Ppp6r3, Pptc7, Psmd3, Ptp4a3, Pxdn, Pygb, Pygm, R3hdm4, Rbm38,
Rbpms2, Reep5, Zfp36, Rubcn, Selenow, Sf3b3, Slc25a33, Slc25a34, Slc25a37, Slc29a1, Snca, Snrk, Snx17, Sparc, Stard8, Tgfb1, Tmbim6, Tmem35a, Tmx1, Tnfaip8, Tnnt1, Tns2, Trp53inp2, Trpc4ap, Tsc22d3,
Tuba4a, Tuba8, Usp2, Vasp, Wbp2, Zswim8

Gene list: MGS914 Murine age72wk heart apoE deficient ranolazine treated 2mo v WT GSE25767
Study: GSE25767
